Organism: Homo sapiens
Source: CM4AI KOLF21J CRISPRi Gene Perturbation Atlas, Harmonizome

Up-regulated genes (224):
ABCG5 ABHD2 ABHD8 ABRAXAS1 ADAMTSL5 ADGRA1 ADGRG1 ADRB3 ADRM1 AJM1 ALPG ANO3 AP3M2 APOA5 APOL6 ARMC2 ASCC2 ATP13A4 BMP6 C19orf53 C6orf47 CABP5 CALHM5 CAPN12 CATSPERZ
CCDC148 CCDC198 CCDC78 CCL19 CDHR5 CDK20 CELA1 CFAP47 CHRNG CHST5 CIMIP3 CKMT2 CMTM2 COMP COX7C CROCC2 CRYBB3 CSAG2 CYP2E1 DEF8 DHX29 DIO3 DLK2 DMBX1 DMP1
DMRT2 DQX1 DUSP26 DYNC2LI1 EDN1 EGR2 EIF3B ERFE ERMN EVI2A EVPL EXO5 FAAP100 FITM1 FSCN2 GAPDH GATA2 GCSH GFRA3 GIPC3 GJB1 GJB3 GPR149 GSTT2 H2AC18
H3C3 HAO2 HEMGN HES7 HHEX HHIPL2 HSD11B1L HSPB7 HSPE1 HTR6 IFITM10 IGIP IL17B IL5RA ISM2 ITGB3 ITGB7 KCNC2 KCNV2 KREMEN2 KRT19 LAMP3 LCN15 LEF1 LGALS8
LIX1 LOC124901449 LRRC15 LRRC72 LY6G6D LY86 LYLDT1 MAB21L1 MAP2K7 MAP3K13 MEPE MFAP5 MGARP MIA MIDEAS MLN MPPED1 MTDH MYF5 MYF6 NAT16 NDUFB11 NDUFS4 NKX3-2 NLRP14
NPIPA7 NPIPB8 NR5A1 NSD2 NSDHL NSMCE4A NUTM2B NXPE1 OPRK1 OR10AG1 OR51I2 OR6J1 OTUD6A P2RY6 PCDH8 PCDHGB5 PEX12 PFN1 PIGX PLEKHG7 PMS1 PNLIPRP2 POPDC3 POTEC POU3F2
PRB4 PRCC PRDM12 PRDM7 PSORS1C1 PTGIR PTGS1 PTH1R PTMA PTPN9 RAI2 REELD1 RGCC RGS11 RHEX RNF183 RPF2 RPS24 RPS7 RSAD2 SCEL SCN2A SIX2 SLC17A3 SLC22A7
SLC38A8 SLCO1B3 SLFN14 SMIM22 SNRNP40 SP7 SPINK1 SPINT4 SPOCD1 SST SULT6B1 TAT TBC1D2 TBC1D26 TBC1D3I TBC1D3L TCF23 TENT5B TFPI2 THTPA TM4SF20 TMC7 TMEM147 TMEM229B TMEM235
TMEM276-ZFTRAF1 TNFRSF18 TRAF3 TRIM73 TSSK4 TTR TYW5 UBA6 UBE2L5 UIMC1 UPB1 UQCRHL USP48 USP51 VIT VPREB3 VWF WDR64 WDR87 ZC3H11B ZC3H12D ZCCHC8 ZFYVE21 ZNF98

Silenced gene: FBXO6
